Gene set: GSE132369,GSE132371 5 V 0 CCCP HUMAN
Species: Homo sapiens
Database: Enrichr library RummaGEO DrugPerturbations 2025
Study: GSE132369, GSE132371
Set type: genes differentially expressed after treatment with a drug or compound
Resource: https://rummageo.com/

Up-regulated or higher (678):
IRAK4, CLCF1, RNF135, EMC7, MAMDC2, SMOC1, KCTD16, ATP6V0E1, NXPE3, THAP6, ZKSCAN5, ATOH8, EPAS1, DUSP12, KCTD18, MIDN, ACYP2, SAMD5, COBLL1, ZNF333, MORN4, METAP2, CEBPG, KIZ, ALPK1,
YARS1, TMEM8B, DYNLL2, NPIPB9, HMGCL, TK2, AKNA, ARHGEF2, MEGF9, TIGD2, AVPI1, SLC16A14, EDA2R, ZC3H6, TUSC2, QRICH2, LTBP3, MED29, MIA3, ANKRD1, GSAP, TSKU, FAM228B, TYSND1, RNF41,
CDPF1, PSG4, PNPLA4, IDH1, SMPD1, ZFR, HIF1AN, CTSF, RCAN1, PTS, GCC1, SMAD9, TTC17, PLEKHH2, TRIB3, PRPH2, CDYL, CLCN3, SLFN5, NFE2L1, PPP1R10, PTGDS, CSGALNACT2, SHC2, ADCK2,
SLC12A8, OLR1, NFX1, MCFD2, INAFM2, LURAP1L, POU3F1, GOLT1A, VPS37A, EPRS1, PTGR1, DVL2, TGFB2, SPATA18, VWCE, PHLDA3, UCHL1, PDE4A, TM6SF1, ZNF23, ZNF875, GBE1, ABHD5, DPH3, ID1,
TRABD2A, FOXF1, SMAD7, POLR3E, SLC23A1, SLC16A1, ZNF219, MIB2, SLC48A1, MRAS, GPRASP1, GFPT1, TIGD5, ZNF319, GPX3, FYN, ZNF804A, BTRC, BORCS5, H2BC5, CLIP1, STK38, TYW1, PARP6, TMEM267,
KYNU, TMEM200C, OSER1, LEPROTL1, TP53BP2, GDNF, CLN8, EML2, TSLP, NICN1, PARD6G, SGCG, NIPAL3, PCDHB16, STYXL1, SLC3A2, KCNT2, TCAIM, ITPKC, OSGIN2, EPHA4, TMEM79, OLAH, HSPA9, PTCHD4,
ATP6AP1, NDUFAF6, H2BC15, PACC1, PLK3, UBC, PRDX5, SAV1, FGF13, GID4, HYAL3, MMP1, METTL8, MAP3K10, GLCCI1, VPS41, ABHD14B, CES2, LARS1, SYDE2, CD44, DPF2, CTSO, CLIP4, CEACAM19,
SLC38A1, FBXO42, DNAI4, COX7A2L, OCLN, KCMF1, MFN2, SEMA3B, ARRDC1, ASNS, CLU, TAX1BP1, IQSEC1, NAAA, ZFYVE9, CTSD, TNFRSF10C, SYCE1, PPP1R3F, ARMC9, RBM43, PIGV, H2BC21, CCDC106, NQO1,
EIF2S2, PPP1R15A, HEBP1, AMFR, ASIC4, GASK1B, PGPEP1, HTR7, SLC7A11, VMA22, CCDC14, ERN1, ARHGAP45, TRPV1, TUFT1, CASP5, SACK1H, MGST1, GLRB, DDX10, LDAF1, UNC5B, LRRC37A3, ZBTB48, SEZ6L2,
CEP120, SLITRK6, DIRAS1, RPRD1A, ARHGAP26, GALM, LYRM7, TSC22D1, NUDT16, CCPG1, POMGNT2, EYA4, GNAI1, AFF3, ARHGAP9, COX19, SQSTM1, ZNF32, JAG1, FUCA1, NSMCE3, OCRL, GTF2IRD1, SLC1A5, PTPRU,
CMBL, NTPCR, ABCC3, ZFP41, PNPLA2, RHBDD1, VTI1B, NSMAF, ABCA3, MAP1LC3B, PRNP, PRRG1, PRX, SESN2, TXNRD1, TNFRSF10B, TM7SF3, PLCB1, MAP6, FAM43A, ZFAND3, ZDHHC5, HDAC11, KLHL21, GATAD1,
C15orf40, DDIT3, ANKRA2, ABCA7, PIR, DDRGK1, ADIPOR1, TIMMDC1, ZMAT3, PAAF1, CCND2, ADCY6, H2BC12, BRPF3, SERPINE2, ATF3, GPR137, PELO, TEX264, CIAO1, PHGDH, ATG16L1, RNF19B, SLC25A4, RTL5,
COL4A6, PCBD2, CD55, PID1, SAR1B, SH2D4A, ADM2, TCEA1, PLD6, SCN3B, CBX7, SEL1L3, CCDC88B, FLRT3, DEPP1, METRN, FLRT2, IL31RA, RPS6KA2, MRPL49, NATD1, RAPH1, CARD16, TMEM205, RGS18,
PROS1, TAF3, MOCOS, FASTKD2, ADAMTS5, SVIL, TLCD2, LRIF1, BLCAP, GADD45A, IDS, OSGIN1, SYNGAP1, MXD1, CLCN4, RDH10, HCN2, PLK2, BCL2L11, KAT14, SETDB2, RBCK1, JMY, TMEM38B, R3HDM2,
RUSC2, CBX4, TMEM52B, ZFTRAF1, F2RL2, PSAT1, BTG2, EFNA5, DNAJA3, LZTS3, SLC41A1, SLTM, UBE2H, PARM1, ELL2, NPTXR, ZNF365, NFE2L2, CAPN7, MARS1, FBXW4, EIF1B, HMOX1, TPRG1L, SNRPN,
ZNF605, SNX19, TMTC1, ZNF773, B4GAT1, SNAPC1, TSPYL1, SLC25A38, ZSWIM6, H2BC4, MTURN, NPC1, ZER1, ZNF768, SIK3, APLP1, CFAP36, REXO2, TCF21, PYCR2, ST7L, PAWR, PFKFB2, PAFAH2, INKA2,
MIURF, FAM135A, VPS8, EPB41, LCN9, ACOT13, NUDT9, FTH1, SGTB, METTL25B, KCTD15, MAFG, CXCL2, FYRD1, ATRAID, ARL4D, LTAP1, MKX, EPB41L1, IGSF8, TIGD6, SERPINB8, ATP6V1G1, RASGRF2, IL17C,
ZNF862, PRKCE, FBXW11, DNAJB4, SACK1G, WFS1, CYFIP2, KLHDC7B, IFT54, LACC1, ANKRD46, SLC29A4, ZHX2, RNASEK, CABCOCO1, PCDH9, TDP2, NKAP, DNAH12, PLA2G4C, XPC, VAMP2, ATP6V1E1, ALDH5A1, GDF15,
PRDM11, SLC22A15, ASB1, ANGPT1, ENC1, DNASE2, GPER1, KLHL36, ZNF425, PNMA8A, DUSP4, FAN1, GZF1, CUL9, RPP25L, SFTPA2, CREG1, ZNF436, SLC4A11, TCEA2, FBRS, SPHK2, FAM110B, RNF187, ZNF558,
ZNF761, HELQ, COQ9, NEK9, MAST3, KIF3A, SLC35E1, TRIAP1, PRAG1, EXOC6B, FLYWCH1, NINJ1, AHR, FDXR, MBD1, RNF20, ISCU, ZNF329, NIBAN1, SLC25A37, DYRK3, APOA4, ZNF528, RND3, IRF1,
TENT5A, LARP6, PHC1, LACTB2, EPHX1, GRB10, WBP2, MIMS2, HPS1, RUNX1T1, FTL, IFRD1, PPFIA1, HSDL1, BTG1, SIPA1L2, GSR, GPNMB, IVD, OPN3, SEPHS2, TLK1, PREPL, TBCK, HEXA,
EAF1, MKNK2, PPP1R26, LOC102724428, MTHFD2L, SYT12, H1-2, SMCR8, SEC14L2, IDUA, RNF6, BAMBI, SPART, MDM2, TMCC3, ID2, NGRN, BDNF, CAMK1D, UBL4A, LOC102724560, GABARAPL1, ZSCAN18, RTL9, NRBF2,
NT5C2, RAD50, PLD3, PMS2, ULK2, SLC40A1, OGA, SLC25A21, AGBL5, PRKAB1, ALAS1, KLF4, CERS6, SYBU, KEAP1, ANKRD42, XPOT, ZNF37A, ZDHHC11, CCND1, LAMP3, TMEM187, ALDH3B1, ZDHHC24, PRDM4,
CYB5D2, DHRS7, ASS1, DYSF, ABHD4, RMND1, KLHL27, BLOC1S2, NPAS1, PPM1D, SLC9A1, BTBD9, STOM, MTO1, AKAP10, MTRES1, EIF1, DTWD2, LYNX1, GABPB2, IARS1, USP19, VWA5A, GCNA, ULBP1,
STIM1, NPDC1, PTPRM, AKAP8L, PTPRN, BCDIN3D, SLC16A6, SRXN1, TNFRSF10D, DNAJC4, NXN, NCDN, TAS1R3, APBB3, ZNF397, ZNF641, CTF1, TP53INP1, GDE1, TMBIM6, TERF2IP, ALDH2, NR4A3, FBXL17, H4C15,
TUT4, SUPV3L1, WARS1, SOX12, DCAKD, HAX1, NECAP1, AHCYL2, ZBTB4, PCYT2, PHF1, HSPA4L, GHITM, TDO2, PDE12, MFAP4, ENTPD4, CBX6, ZDHHC14, C5orf22, AKTIP, RAB36, ATP1A2, RRM2B, ZNF213,
PPP1R3C, DNPEP, SRGAP2, CFAP73, MMAB, MTMR3, KDELR2, ECH1, KSR1, TRIM35, RRN3, H2AC6, GAA, ABHD16A, FBXO10, ACER2, STXBP1, QSOX1, CMKLR2, ZNF28, PEA15, NEK11, NRG1, SLC6A9, HSDL2,
EIF4G3, CASP4, SCO1

Down-regulated or lower (1500):
AACS, ABCB8, ABHD12, ABHD17C, ABI3, ACAD9, ACLY, ACO1, ACOT7, ACOT9, ACTA2, ACTG1, ACTG2, ACTL6A, ACTN1, ACTN4, ACTR1A, ACTR1B, ACTR3, ADAM12, ADAM19, ADAMTS2, ADAMTS6, ADARB1, ADD1,
ADD3, ADH5, ADM, ADRA1D, ADSL, AEBP1, AFAP1L1, AGPAT4, AGPAT5, AGRN, AHSA1, AK2, AK4, AK5, AKAP12, AKT1, ALDH18A1, ALDH1B1, ALYREF, AMPD2, ANKMY2, ANKRD13A, ANKRD27, ANKRD36, ANLN,
ANO1, ANO8, ANP32E, ANPEP, ANXA11, ANXA2, ANXA3, ANXA5, ANXA6, AP4M1, APAF1, APBA2, APCDD1, APOBEC3B, APPL2, ARCN1, AREL1, ARFGAP3, ARHGAP1, ARHGAP10, ARHGAP11A, ARHGAP18, ARHGAP19, ARHGAP22, ARHGAP29,
ARHGDIA, ARHGEF1, ARHGEF17, ARHGEF40, ARHGEF7, ARL4C, ARL6IP1, ARNT2, ARPC1B, ARPC2, ARPC3, ARPC4-TTLL3, ARSI, ARSJ, ASF1B, ASL, ASPM, ASXL1, ATAD2, ATAD3A, ATAD5, ATP10A, ATP11C, ATP1B3, ATP5F1A,
ATP5F1C, ATP5MC3, ATP8B1, ATP8B3, AUNIP, AURKA, AURKB, AXL, B3GALT2, B4GALNT1, B4GALNT4, B4GALT2, B4GALT3, B4GALT5, BARD1, BCAM, BCAR3, BCKDHA, BCKDK, BCL3, BIRC3, BIRC5, BLM, BLMH, BMAL2,
BMP1, BMPER, BNIP3, BOK, BORA, BRCA1, BRIP1, BSG, BTN2A2, BTN3A2, BUB1, BUB1B, BUB3, BZW2, C12orf75, C1orf21, C1QBP, C1QTNF2, C1R, C21orf58, C2CD2, C3orf52, C6orf132, CABIN1, CACNB3,
CACNG4, CALM1, CALM3, CALR, CAMK1, CANT1, CAP1, CAPN1, CAPN2, CAPZB, CARD10, CARD11, CARHSP1, CARM1, CASP6, CASP7, CAV1, CAVIN1, CAVIN3, CBX1, CBX2, CBX3, CCBE1, CCDC18, CCDC3,
CCDC8, CCDC81, CCDC85C, CCDC88A, CCL2, CCNA2, CCNB1, CCNB2, CCNF, CCT2, CCT4, CCT8, CD151, CD248, CD276, CD320, CD59, CD63, CD68, CD82, CD9, CD99, CDC20, CDC23, CDC25A,
CDC25B, CDC25C, CDC42EP4, CDC45, CDC6, CDCA2, CDCA3, CDCA4, CDCA5, CDCA7, CDCA7L, CDCA8, CDCP1, CDH2, CDH4, CDH6, CDK1, CDK2, CDKN2C, CDKN3, CENPA, CENPE, CENPF, CENPH, CENPI,
CENPK, CENPN, CENPO, CENPU, CENPW, CEP128, CEP152, CEP55, CEP78, CERK, CHAF1A, CHAF1B, CHD1L, CHEK1, CHFR, CHMP6, CHN1, CHORDC1, CHPF2, CHST14, CHSY1, CHTF18, CHTOP, CIB1, CIP2A,
CKAP2, CKAP2L, CKB, CKS1B, CKS2, CLDN11, CLEC11A, CLEC14A, CLIC1, CLMP, CLN6, CLSPN, CLSTN1, CLTC, CMTM3, CNKSR3, CNN1, CNN2, CNN3, CNOT9, CNPY3, CNPY4, CNTNAP1, CNTRL, COA1,
COL13A1, COL14A1, COL15A1, COL18A1, COL1A1, COL1A2, COL3A1, COL4A1, COL4A2, COL5A1, COL5A2, COL5A3, COL6A1, COL6A2, COL8A1, COLGALT1, COPA, COPB2, COPG1, COPS3, COPS6, CORO1C, CORO7-PAM16, CPAP, CPNE1,
CPNE2, CPPED1, CREB3L1, CRELD2, CRISPLD2, CRYBG1, CS, CSDC2, CSE1L, CSF1, CSPG4, CSRP2, CSTPP1, CTDSP1, CTDSP2, CTHRC1, CTNNAL1, CTNNBIP1, CTNNBL1, CTSB, CTSC, CUL4A, CYFIP1, CYRIB, DAG1,
DAPK3, DARS1, DARS2, DAXX, DAZAP1, DBF4B, DBI, DBN1, DBNDD1, DBNL, DCHS1, DCN, DDAH2, DDIAS, DDOST, DDX11, DDX39A, DENND2A, DENND3, DENND5A, DEPDC1, DEPDC1B, DFFB, DHCR24, DHDDS,
DHFR, DHX15, DHX34, DHX9, DIAPH1, DIAPH3, DIP2A, DLGAP5, DLL4, DMAC2, DNA2, DNAAF5, DNAJB5, DNAJB6, DNAJC8, DNAJC9, DNMBP, DNMT1, DNMT3B, DOCK10, DOCK11, DOCK4, DOCK5, DOCK9, DONSON,
DOP1B, DOT1L, DPP9, DPYSL3, DSCC1, DSN1, DTL, DTX4, DTYMK, DUT, DYNC1I2, DYNC2I2, E2F1, E2F3, E2F7, E2F8, ECE1, ECM1, ECT2, EED, EEF1A1, EEPD1, EFHD2, EFNA4, EFTUD2,
EHBP1L1, EHD1, EHD2, EHD4, EIF3L, EIF4E2, EIF4G2, EIF4H, EIF5AL1, ELAVL1, ELOVL2, EMD, EME1, EMILIN1, EML5, EMP1, EMP2, EMP3, ENG, ENO1, ENO2, ENPP1, ENTPD6, ENY2, EPB41L2,
EPB41L3, ERCC1, ERCC2, ERCC6L, ERLIN1, ERLN, ESCO2, ESPL1, ETF1, ETS1, EVA1A, EVL, EWSR1, EXO1, EXOSC10, EXT1, EXT2, EXTL3, EZH2, F2RL1, FAAP100, FADS2, FAF1, FAM107B, FAM110A,
FAM111A, FAM111B, FAM168A, FAM180A, FAM20C, FANCA, FANCD2, FANCE, FANCG, FANCI, FARP2, FBLIM1, FBLN1, FBXL19, FBXL6, FBXO5, FEN1, FGF1, FGF5, FGFR1, FGFR4, FIRRM, FKBP10, FKBP11, FKBP5,
FMNL3, FOSL1, FOXL1, FOXM1, FPGS, FRMD4A, FRMD8, FSCN1, FSD1, FSTL3, FTSJ1, FUBP1, FUOM, FURIN, FUS, FUT8, FXYD5, FZD2, FZD7, G3BP1, G6PC3, GABBR2, GABPB1, GALK1, GALNT10,
GALNT2, GALNT5, GALNT6, GANAB, GAPDH, GAS2L3, GAS6, GBP1, GBP2, GDI2, GGCT, GGH, GGT5, GINS1, GINS2, GINS3, GINS4, GIPC3, GJB2, GJD3, GLIPR1, GLIPR2, GLMP, GLO1, GLT8D1,
GLUL, GMNN, GNAI2, GNAI3, GNB2, GNG2, GNPDA1, GOT2, GPAT4, GPR161, GPR176, GPRIN1, GPSM2, GRAMD2B, GRID1, GRPR, GSDMD, GSN, GSPT1, GSTO1, GTF3C6, GTSE1, GUCD1, GYS1, H1-10,
H2AX, H2AZ1, H2AZ2, HAS2, HASPIN, HAT1, HAUS1, HAUS2, HAUS5, HAUS8, HBE1, HDAC1, HDAC7, HDGF, HECTD3, HELLS, HGH1, HHIP, HIC1, HILPDA, HIVEP3, HJURP, HLA-A, HLTF, HMGA1,
HMGB1, HMGB2, HMGB3, HMMR, HNRNPA0, HNRNPA1, HNRNPA2B1, HNRNPA3, HNRNPAB, HNRNPD, HNRNPDL, HNRNPF, HNRNPK, HNRNPL, HNRNPM, HNRNPR, HNRNPU, HNRNPUL1, HOMER3, HPRT1, HRNR, HS3ST3A1, HSD3B7, HSP90B1, HSPA1A,
HSPA2, HSPB1, HTRA3, HUNK, HYI, ICAM1, ICMT, IDH2, IER2, IFITM2, IFT81, IGF2BP1, IGF2BP3, IGFBP2, IKBKE, IL32, IL7R, ILF2, ILF3, ILK, IMMT, IMPA2, IMPDH1, INCENP, INF2,
IPO5, IPO7, IPO9, IQGAP1, IQGAP3, IRAK2, ITGA3, ITGA4, ITGA5, ITGA6, ITGB1BP1, ITGB3BP, ITGB5, ITPR3, ITPRID2, ITPRIPL1, ITSN1, IVNS1ABP, JAM3, JMJD4, JMJD8, JPT1, JPT2, JUN, KANK2,
KANTR, KCNH8, KCNJ8, KCNS3, KCTD10, KCTD3, KDELR1, KDELR2, KDELR3, KDM1A, KDM2B, KHDRBS1, KHSRP, KIAA1549L, KIAA2013, KIF11, KIF14, KIF15, KIF17, KIF18A, KIF18B, KIF20A, KIF20B, KIF22, KIF23,
KIF24, KIF2C, KIF3C, KIF4A, KIFBP, KIFC1, KIFC3, KISS1, KLF13, KLF6, KLHL23, KNL1, KNSTRN, KNTC1, KPNA2, KPNB1, KRT18, LAMA4, LANCL2, LAPTM4B, LARP7, LASP1, LAYN, LBR, LDHA,
LDHD, LDLR, LGALS1, LIMD1, LIMD2, LIX1L, LLGL1, LMBR1, LMF2, LMNA, LMNB1, LMNB2, LMO7, LMOD1, LOXL1, LOXL2, LOXL3, LPAR3, LPCAT1, LPXN, LRCH1, LRFN4, LRIG1, LRP8, LRRC15,
LRRC17, LRRC32, LRRC45, LRRC59, LRRC8A, LRRFIP1, LY6E, LYPD1, LZTS1, MAB21L2, MACROH2A1, MAD2L1, MAGED1, MAGED4B, MAGI3, MAML1, MAMLD1, MANF, MAP2K3, MAP3K7CL, MAP7D1, MAPKBP1, MAPRE2, MARCHF4, MARCKSL1,
MARK3, MARVELD1, MAZ, MB21D2, MBOAT1, MCM10, MCM3, MCM4, MCM5, MCM6, MCM7, MCM8, MCMBP, MCUB, MEAK7, MED22, MED25, MEGF6, MEIS1, MEIS2, MELK, MEST, METAP1, MEX3A, MEX3D,
MFAP2, MGAT5, MGLL, MGST3, MICAL1, MICAL2, MICOS13, MINAR1, MIS18A, MIS18BP1, MKI67, MLKL, MLXIPL, MMP14, MMP19, MMS19, MMS22L, MNAT1, MNMIP1, MOGAT2, MOSPD3, MOV10, MOXD1, MPHOSPH9, MPND,
MPP4, MPST, MRE11, MRGPRF, MRPL3, MRPS24, MRPS27, MRPS6, MSH2, MSN, MT1E, MTBP, MTCH1, MTF2, MTFP1, MTFR2, MUC1, MVB12A, MVP, MXRA5, MXRA8, MYADM, MYBL1, MYBL2, MYDGF,
MYH10, MYL12A, MYL12B, MYL6, MYL9, MYO19, MYO1B, MYO1E, MYO9B, MYOCD, MYOF, MYRF, NAA40, NAB2, NAGA, NAP1L1, NAPRT, NASP, NAT8, NAV1, NAV2, NCAPD2, NCAPD3, NCAPG, NCAPG2,
NCAPH, NCEH1, NDC1, NDC80, NDE1, NDST1, NDUFS2, NECTIN1, NECTIN2, NEIL3, NEK2, NELFCD, NES, NETO2, NEURL1B, NFE2L3, NFKB1, NFKB2, NFKBIA, NHERF2, NID1, NIN, NLRC5, NNT, NONO,
NPEPPS, NPTX1, NR2F2, NRAS, NREP, NRGN, NRM, NRP1, NSD2, NSMCE4A, NT5DC2, NT5E, NTAN1, NTAQ1, NTSR1, NUBP2, NUDT1, NUDT15, NUF2, NUP153, NUP155, NUP188, NUP205, NUP43, NUP50,
NUP54, NUP62, NUP93, NUSAP1, NUTF2, OAS3, OLFML3, OPTN, ORAI1, ORC6, OSBPL5, OSTF1, OXSR1, OXTR, P2RX4, P3H1, P3H2, P3H3, P3H4, P4HA2, P4HB, PAFAH1B3, PAICS, PAK4, PANX1,
PAPSS1, PAQR4, PAQR5, PARP1, PARP4, PARVB, PBK, PBX2, PCDHGC3, PCIF1, PCLAF, PCOLCE, PCSK7, PDCD1LG2, PDE8A, PDE8B, PDGFRL, PDHA1, PDHB, PDIA3, PDIA4, PDIA5, PDIA6, PDLIM1, PDLIM5,
PDLIM7, PDPK1, PDPR, PEAR1, PEPD, PFAS, PFKFB3, PFKL, PFKP, PFN1, PGAM4, PGK1, PGM1, PHETA2, PHF19, PHKB, PHLDA2, PHLPP1, PIAS3, PIEZO1, PIF1, PIMREG, PITPNB, PITPNC1, PITRM1,
PKIG, PKM, PKMYT1, PKN1, PKN3, PLA2G15, PLAU, PLAUR, PLCB3, PLCXD1, PLEKHG4, PLEKHG4B, PLEKHJ1, PLEKHO1, PLIN3, PLK1, PLK4, PLOD1, PLOD3, PLP2, PLS3, PLXND1, PMF1-BGLAP, POC1A, POFUT1,
POGLUT3, POLA1, POLA2, POLD1, POLD3, POLE, POLE2, POLK, POTEF, POU2F2, PPA1, PPARG, PPFIA4, PPIA, PPIB, PPIF, PPP1CA, PPP1R13L, PPP1R14B, PPP2R3A, PPP2R3B, PPP3CA, PPP4C, PPP4R1, PPT1,
PRADC1, PRC1, PRDX1, PRIM2, PRKCSH, PRKN, PROC, PRPF31, PRPF38A, PRPF38B, PRPS1L1, PRPS2, PRR11, PRR16, PRRX1, PRSS23, PSD4, PSMA2, PSMA7, PSMB4, PSMC3, PSMD13, PSMD2, PSMD3, PSMD6,
PSME4, PSMG3, PSRC1, PTBP1, PTGER2, PTMA, PTMS, PTN, PTPRB, PTPRF, PTTG1, PTTG1IP, PTX3, PUS7, PWP1, PWP2, PXDN, PXYLP1, PYCR3, PYDC1, PYGL, QARS1, RAB13, RAB1B, RAB33B,
RAB35, RABAC1, RACGAP1, RAD18, RAD21, RAD51, RAD51AP1, RAD54B, RAI1, RALB, RALGPS2, RANBP1, RAP1GAP2, RARS1, RASA3, RASSF1, RAVER1, RBBP7, RBL1, RBM14-RBM4, RBM3, RBMX, RCAN3, RCC2, RCN3,
RECQL, RECQL4, REEP4, RELB, RELT, RFC2, RFC3, RFC4, RFC5, RFWD3, RFX8, RGMB, RGS10, RGS4, RHEBL1, RHOA, RHOC, RMI2, RNASE1, RNASEH2A, RNF145, RNF5, ROBO4, RPL10A, RPL12,
RPL15, RPL22L1, RPL27, RPL3, RPL36AL, RPL39L, RPN1, RPS15A, RPS6KA4, RPS7, RPUSD3, RRAGA, RRBP1, RRM1, RRM2, RSRC1, RSU1, RTL10, RTL3, RTL8C, RUVBL2, S100A10, S100A13, S100A3, S100A4,
S100A6, S100A9, SAAL1, SACK1D, SAMHD1, SAMM50, SAP30, SBNO2, SCARA3, SCARF2, SCCPDH, SCLT1, SCN5A, SDC4, SEC13, SEC23A, SEC24D, SEC61B, SELENBP1, SELENOW, SEMA3A, SEMA3F, SEMA4B, SEMA4C, SEMA5A,
SEMA7A, SEPTIN8, SEPTIN9, SERBP1, SERPINB7, SERPINB9, SERPINE1, SERPINH1, SF3A2, SF3B1, SFRP1, SFXN3, SGO1, SGO2, SH3BGRL3, SH3BP2, SH3D19, SH3GL1, SHCBP1, SHKBP1, SHMT1, SHROOM2, SIN3A, SIPA1, SIPA1L3,
SIX1, SKA1, SKA2, SKA3, SLC14A1, SLC16A3, SLC17A9, SLC19A1, SLC20A1, SLC25A10, SLC25A13, SLC25A3, SLC25A5, SLC25A6, SLC27A4, SLC2A6, SLC35B2, SLC35H1, SLC37A2, SLC37A3, SLC37A4, SLC38A12, SLC38A5, SLC39A13, SLC43A1,
SLC43A3, SLC66A2, SLC6A6, SLC75A1, SLC7A6, SLCO4A1, SLFN11, SLFN13, SLTM, SMAD3, SMAGP, SMAP2, SMARCA1, SMARCC1, SMC4, SMC6, SMTN, SMYD2, SNCAIP, SND1, SNRNP48, SNRPA, SNRPB, SNRPE, SOAT1,
SOAT2, SOCS1, SOD3, SORCS2, SORD, SORT1, SOX11, SPAG5, SPARC, SPATA13, SPATS2L, SPC24, SPC25, SPCS2, SPDL1, SPHK1, SPIN4, SPOCD1, SPON2, SPTLC2, SQLE, SREBF1, SRF, SRI, SRP68,
SRPK1, SRSF1, SRSF2, SRSF3, SRSF7, SRSF9, SSBP3, SSR2, SSR3, SSTR1, STAMBPL1, STARD8, STAT5B, STC1, STIL, STING1, STK25, STK39, STMN1, STMN3, STT3A, SUCLG1, SUCLG2, SUMO2, SUN1,
SUN2, SURF4, SUSD5, SUV39H2, SVBP, SWAP70, SYNCRIP, SYNJ2, SYNPO2L, SYTL2, SZRD1, TAC4, TACC3, TAF5L, TAGLN, TAGLN2, TANK, TAPBP, TAX1BP3, TBC1D4, TBC1D8, TBCE, TCAF2, TCERG1, TCF19,
TCF25, TCF7L1, TCIRG1, TDP1, TEAD2, TEDC2, TELO2, TENT4A, TENT5C, TFDP1, TGFB1, TGFB1I1, THBS2, THOC3, THOC7, THRAP3, THY1, TICRR, TIMELESS, TIMM13, TIPE1, TJP2, TK1, TLCD3A, TLNRD1,
TMA16, TMED3, TMED9, TMEM106C, TMEM109, TMEM130, TMEM131L, TMEM132A, TMEM158, TMEM18, TMEM184B, TMEM200A, TMEM204, TMEM214, TMEM44, TMEM51, TMEM62, TMEM97, TMPO, TMSB10, TMSB4X, TMTC4, TNFAIP2, TNFRSF12A, TNFRSF19,
TNFRSF1B, TNIP1, TNNC1, TNRC6A, TOMM40L, TOP2A, TOP2B, TOPBP1, TOX2, TP53I11, TPGS2, TPI1, TPM1, TPM2, TPM3, TPM4, TPP2, TPST2, TPX2, TRA2B, TRAF5, TRAM2, TRERF1, TRIM14, TRIM55,
TRIM59, TRIM6-TRIM34, TRIOBP, TRIP13, TRIP6, TROAP, TRPV2, TSPAN14, TSPAN4, TSPAN5, TTC7A, TTK, TTYH3, TUBA1A, TUBA1B, TUBA1C, TUBB, TUBB3, TUBB4B, TUBB6, TWF2, TXNDC15, TXNDC5, TXNIP, TYMS,
U2AF1, UACA, UBA7, UBALD2, UBAP2, UBASH3B, UBE2C, UBE2E3, UBE2S, UBE2T, UBR7, UCK2, UGP2, UHRF1, UNC13D, UNG, USP1, USP13, USP32, USP37, USP7, VANGL1, VANGL2, VASP, VAT1L,
VCL, VCP, VDAC1, VDAC3, VEGFC, VEPH1, VIM, VOPP1, VPS16, VPS29, VPS51, VPS72, VRK1, VRK2, WBP11, WDHD1, WDR1, WDR5, WDR62, WDR76, WEE1, WNK4, WNT5B, WNT7B, WWC1,
XPNPEP1, XRCC5, XRN2, XXYLT1, YBX1, YJU2, YWHAE, YWHAH, YWHAZ, ZC3H7A, ZCCHC24, ZDHHC13, ZGRF1, ZMYND8, ZNF175, ZNF207, ZNF266, ZNF395, ZNF443, ZNF511, ZNRF1, ZW10, ZWILCH, ZWINT, ZYX
